Striatum Protein Module pM21 (Darkred) PMID26900923
Homo sapiens, Enrichr library HDSigDB Human 2021

Study: PMID:26900923
Set type: gene signatures collected for Huntington's disease research
Resource: https://www.hdinhd.org/

Genes (169):
BOK, SORCS1, GPHN, PLXNA2, AGO2, AP1S1, CACNA1B, PRMT8, CACNG3, MGRN1, HSP90B1, SORCS2, CROT, DNAJC5, UPF2, TDRD7, RHBDF1, FOXK1, DBN1, PDE4DIP, TMEM143, ALG1L2, SH3KBP1, CLEC16A, TEX10,
BCL7A, PHYHD1, RAP2A, PCDHGB6, NEDD4, SDHAF3, IQGAP2, RELCH, NUDT18, ARHGAP26, OCRL, PGS1, RASGEF1A, STX3, WWC2, SCAI, CFAP410, SYT2, TRMT10C, NCKAP1, OTULINL, RALBP1, ARPC5L, ERGIC1, BBS9,
GABRA4, SMAD3, PTK2B, NDUFS3, NDUFB6, CTNND2, EHD1, TANC2, VPS52, PRKAB1, CLINT1, SLC1A1, FAF2, QRICH1, NLGN3, KCNK1, GPM6B, PTK2, SLC25A23, SDC4, ADGRB2, ENO3, BCS1L, ABCA9, ALG1,
HDAC2, KCNIP2, GNAZ, BBS5, GSK3B, LRRC8B, TUSC3, DPP9, ROCK2, C8orf44-SGK3, CHRM3, CCDC6, PLXNA4, SEL1L, HSP90B2P, MYH10, DHX32, DIAPH2, NUP62, CACNA1C, PDIA4, VPS50, HNRNPR, SERPINF1, BRINP1,
PCDH7, PFKL, AP2B1, IQSEC2, CDH5, MRTFB, NARS2, RAP1GAP, KCNMA1, THUMPD3, ABCB1, BAG6, ST8SIA3, CYFIP2, LINGO1, AHNAK, AP2A1, SEMA4B, SACS, UBE3C, PCYT2, VPS53, SV2B, IQSEC1, C1QA,
GANAB, PRKD1, AMN1, DDOST, STIM2, ARID1A, SLC20A1, SLC5A7, TMEM11, SLC25A36, UNC13A, KCNA4, HDHD3, PRKAA2, SLC25A20, GRIN2B, PRKAG2, CHKB, MEX3C, RPUSD3, EPB41L1, ATPAF1, SYT6, KRR1, SLC25A31,
NAV3, FNBP1L, GUCY1A1, TTYH3, ASIC4, SRPK1, SGK3, TUBGCP3, PLPP3, UVRAG, GULP1, SECISBP2L, UGGT1, CLPB, YIF1B, LYST, NOL9, XPO7, LRRTM3
